Organism: Homo sapiens
Source: Enrichr library LINCS L1000 Chem Pert
Set type: genes differentially expressed after treatment with a drug or compound
Resource: https://clue.io/

Up-regulated or higher (47):
GATA3, TEDC2, ATN1, DLEC1, BLNK, DPT, BNIP3, CPNE6, OGFRL1, NMT1, ESRRA, SYNE2, IL13RA1, CTNNA1, CCNA2, ADSL, C6orf62, APBA1, ACOT9, GULP1, CD8B, C1orf35, CEP85, LAMA3, ADCK2,
PGM1, B4GALT4, APOE, ATF2, HESX1, CCNA1, H2BC8, BLOC1S1, SQOR, CSNK2A1, PLS1, HMOX2, CTBP1, FAM149B1, DNAH3, LHX1, CSPG4, ELK1, AKT2, USP22, GRN, ANKMY1

Down-regulated or lower (54):
- AAK1 (AP2 associated kinase 1)
- ABCG1 (ATP binding cassette subfamily G member 1)
- AKR7A3 (aldo-keto reductase family 7 member A3)
- ALX3 (ALX homeobox 3)
- ARHGAP32 (Rho GTPase activating protein 32)
- ASGR1 (asialoglycoprotein receptor 1)
- ASPH (aspartate beta-hydroxylase)
- BBS4 (Bardet-Biedl syndrome 4)
- BTG3 (BTG anti-proliferation factor 3)
- CALU (calumenin)
- CD84 (CD84 molecule)
- CHD7 (chromodomain helicase DNA binding protein 7)
- CHRNA5 (cholinergic receptor nicotinic alpha 5 subunit)
- COL4A3 (collagen type IV alpha 3 chain)
- COX7C (cytochrome c oxidase subunit 7C)
- CR2 (complement C3d receptor 2)
- DMAC2L (distal membrane arm assembly component 2 like)
- DNAH9 (dynein axonemal heavy chain 9)
- DNTTIP2 (deoxynucleotidyltransferase terminal interacting protein 2)
- DYRK1B (dual specificity tyrosine phosphorylation regulated kinase 1B)
- EBP (EBP cholestenol delta-isomerase)
- EIF3M (eukaryotic translation initiation factor 3 subunit M)
- EIF4B (eukaryotic translation initiation factor 4B)
- ENTREP3 (endosomal transmembrane epsin interactor 3)
- GABRR2 (gamma-aminobutyric acid type A receptor subunit rho2)
- GP2 (glycoprotein 2)
- GPR65 (G protein-coupled receptor 65)
- GRIK1 (glutamate ionotropic receptor kainate type subunit 1)
- HEY1 (hes related family bHLH transcription factor with YRPW motif 1)
- HFE (homeostatic iron regulator)
- HUNK (hormonally up-regulated Neu-associated kinase)
- HUS1 (HUS1 checkpoint clamp component)
- HUWE1 (HECT, UBA and WWE domain containing E3 ubiquitin protein ligase 1)
- INPP5B (inositol polyphosphate-5-phosphatase B)
- INTS9 (integrator complex subunit 9)
- IRF5 (interferon regulatory factor 5)
- ITSN2 (intersectin 2)
- JPT2 (Jupiter microtubule associated homolog 2)
- LDLRAP1 (low density lipoprotein receptor adaptor protein 1)
- NALF2 (NALCN channel auxiliary factor 2)
- NRG1 (neuregulin 1)
- PDE4DIP (phosphodiesterase 4D interacting protein)
- PREPL (prolyl endopeptidase like)
- RAB11B (RAB11B, member RAS oncogene family)
- RFX5 (regulatory factor X5)
- SCAF4 (SR-related CTD associated factor 4)
- STX1A (syntaxin 1A)
- TCF12 (transcription factor 12)
- TCF3 (transcription factor 3)
- TIMELESS (timeless circadian regulator)
- TMEM109 (transmembrane protein 109)
- TUBB6 (tubulin beta 6 class V)
- YRDC (yrdC N6-threonylcarbamoyltransferase domain containing)
- ZNF10 (zinc finger protein 10)

Gene list: CPC013 HEPG2 6H-np-009265-10.0
